# LJP007 HEPG2 24H-everolimus-0.12

Organism: Homo sapiens
Source: Enrichr library LINCS L1000 Chem Pert
Set type: genes differentially expressed after treatment with a drug or compound
Resource: https://clue.io/

Up-regulated or higher (31):
CCN1, CDC42, CDCP1, CEP170, CHI3L1, CLEC2B, EGR1, EPHB2, EXOSC4, FAM3C, G0S2, GALC, IQGAP1, ITGB5, KRT18, LGALS3, MMP9, MT1E, MXRA5, NNMT, NR3C1, P4HTM, PLAU, PTGS1, RARRES1,
SERPINA3, SERPINB9, SERPINE1, SLC12A8, SOX9, TGM2

Down-regulated or lower (27):
- CD99 (CD99 molecule (Xg blood group))
- HMOX1 (heme oxygenase 1)
- ODC1 (ornithine decarboxylase 1)
- PHGDH (phosphoglycerate dehydrogenase)
- ATP2B1 (ATPase plasma membrane Ca2+ transporting 1)
- GULP1 (GULP PTB domain containing engulfment adaptor 1)
- BPHL (biphenyl hydrolase like)
- DLK1 (delta like non-canonical Notch ligand 1)
- TOB1 (transducer of ERBB2, 1)
- AKR1C3 (aldo-keto reductase family 1 member C3)
- CSRP2 (cysteine and glycine rich protein 2)
- EBP (EBP cholestenol delta-isomerase)
- MAFB (MAF bZIP transcription factor B)
- DAPK1 (death associated protein kinase 1)
- MREG (melanoregulin)
- ZIC1 (Zic family zinc finger 1)
- ADI1 (acireductone dioxygenase 1)
- COBLL1 (cordon-bleu WH2 repeat protein like 1)
- AKR1C2 (aldo-keto reductase family 1 member C2)
- MATN2 (matrilin 2)
- SERPINB2 (serpin family B member 2)
- TUBB2A (tubulin beta 2A class IIa)
- ANPEP (alanyl aminopeptidase, membrane)
- DHRS2 (dehydrogenase/reductase 2)
- GPI (glucose-6-phosphate isomerase)
- FXYD6 (FXYD domain containing ion transport regulator 6)
- ANXA6 (annexin A6)
